Gene list: BRD-K79390395_-666_MCF7_24.0_h_10.0_um
Species: Homo sapiens
Database: Harmonizome dataset LINCS L1000 CMAP Signatures of Differentially Expressed Genes for Small Molecules
Set type: small molecule perturbation
Association: gene-small molecule associations by differential expression of gene following small molecule perturbation
Measurement: gene expression by L1000 assay

Increased expression (19):
- HMOX1 (heme oxygenase 1)
- INAVA (innate immunity activator)
- BLNK (B cell linker)
- SLC7A5 (solute carrier family 7 member 5)
- ADORA2B (adenosine A2b receptor)
- HACD1 (3-hydroxyacyl-CoA dehydratase 1)
- ETS2 (ETS proto-oncogene 2, transcription factor)
- DUSP2 (dual specificity phosphatase 2)
- PTN (pleiotrophin)
- SORD (sorbitol dehydrogenase)
- NLGN4X (neuroligin 4 X-linked)
- LGALS3 (galectin 3)
- NEBL (nebulette)
- SLC2A1 (solute carrier family 2 member 1)
- S100P (S100 calcium binding protein P)
- LEFTY1 (left-right determination factor 1)
- PIP5K1B (phosphatidylinositol-4-phosphate 5-kinase type 1 beta)
- PEG3 (paternally expressed 3)
- GABBR2 (gamma-aminobutyric acid type B receptor subunit 2)

Decreased expression (12):
- 1060P11.3
- ADAMTS1 (ADAM metallopeptidase with thrombospondin type 1 motif 1)
- CCN1 (cellular communication network factor 1)
- CKS2 (CDC28 protein kinase regulatory subunit 2)
- COMMD8 (COMM domain containing 8)
- FADS1 (fatty acid desaturase 1)
- JCHAIN (joining chain of multimeric IgA and IgM)
- MAPT (microtubule associated protein tau)
- NPRL2 (NPR2 like, GATOR1 complex subunit)
- POSTN (periostin)
- RHOB (ras homolog family member B)
- TBL1XR1 (TBL1X/Y related 1)
